Organism: Homo sapiens
Source: Enrichr library Table Mining of CRISPR Studies
Set type: hits from tables of published CRISPR screens

Genes (13):
- ACTB (actin beta)
- ADAMTS1 (ADAM metallopeptidase with thrombospondin type 1 motif 1)
- ATP5PF (ATP synthase peripheral stalk subunit F6)
- BACE2 (beta-secretase 2)
- DHFR (dihydrofolate reductase)
- DONSON (DNA replication fork stabilization factor DONSON)
- DYRK1A (dual specificity tyrosine phosphorylation regulated kinase 1A)
- MX1 (MX dynamin like GTPase 1)
- POSTN (periostin)
- RCAN1 (regulator of calcineurin 1)
- SDC2 (syndecan 2)
- SERPINF1 (serpin family F member 1)
- SOD1 (superoxide dismutase 1)

Gene list: Map transcriptome fibroblasts vitro validation, PMC5928158 (Table4)
Study: PMC5928158
